# CPC007 PC3 6H-k784-3187-10.0

Organism: Homo sapiens
Source: Enrichr library LINCS L1000 Chem Pert
Set type: genes differentially expressed after treatment with a drug or compound
Resource: https://clue.io/

Up-regulated or higher (98):
PKP3 EP300 SMC1A ITGB3 HLF SLC27A3 HSPH1 KCNJ12 GLRA3 ARHGEF15 CIB2 CLN3 CASP1 ABCA1 ARHGEF3 ACTG1 DDX18 CRTC3 CTRB2 RITA1 APOC4 ERGIC3 HSD17B11 ANK1 APOE
GLP2R CASP6 NR0B1 CDHR1 ESR1 HEMK1 FOXC2 IGHM DICER1 EML3 ABCA4 HSP90B1 AMT ADCY2 TNFAIP8 SOX11 LAP3 HTR5A ERLIN1 ANP32A ANKRD12 CCL25 PNLIPRP2 VAV3 ADRA1A
ARHGAP22 HADHA LONP2 CYP2W1 DTL EDA ZNF223 EMC7 NR2F6 GNAS NFATC3 PTK2B STIMATE ARHGAP19 AMZ2 CAV2 KBTBD2 NREP AP2S1 PHKB ADH5 UBE2C GAS2 PSMF1 CCR3
ZNF586 LIMCH1 BSPRY ATP1A1 CCDC25 PROS1 MELK POU5F1P4 CD81 PSMB5 CRY2 APMAP COL1A1 NOX4 NUP214 CASKIN2 DNAI2 RAB27A POLD4 MPIG6B APOD PHGDH ALDOB

Down-regulated or lower (49):
- BCAT1 (branched chain amino acid transaminase 1)
- PRR7 (proline rich 7, synaptic)
- STAT5B (signal transducer and activator of transcription 5B)
- EIF4G1 (eukaryotic translation initiation factor 4 gamma 1)
- CACNA1I (calcium voltage-gated channel subunit alpha1 I)
- MTERF3 (mitochondrial transcription termination factor 3)
- DRAM1 (DNA damage regulated autophagy modulator 1)
- ALDH9A1 (aldehyde dehydrogenase 9 family member A1)
- CALM1 (calmodulin 1)
- ASS1 (argininosuccinate synthase 1)
- DAXX (death domain associated protein)
- COLGALT2 (collagen beta(1-O)galactosyltransferase 2)
- CLEC1B (C-type lectin domain family 1 member B)
- ALPL (alkaline phosphatase, biomineralization associated)
- MAPKAPK2 (MAPK activated protein kinase 2)
- GRK3 (G protein-coupled receptor kinase 3)
- HBB (hemoglobin subunit beta)
- ARTN (artemin)
- BAD (BCL2 associated agonist of cell death)
- BMP7 (bone morphogenetic protein 7)
- FTSJ1 (FtsJ RNA 2'-O-methyltransferase 1)
- RPS16 (ribosomal protein S16)
- CCDC30 (coiled-coil domain containing 30)
- SLC5A6 (solute carrier family 5 member 6)
- ALDOA (aldolase, fructose-bisphosphate A)
- DRP2 (dystrophin related protein 2)
- ARHGAP33 (Rho GTPase activating protein 33)
- ATP5PD (ATP synthase peripheral stalk subunit d)
- CIAO3 (cytosolic iron-sulfur assembly component 3)
- CTTN (cortactin)
- KIAA0319L (KIAA0319 like)
- OXCT1 (3-oxoacid CoA-transferase 1)
- CD84 (CD84 molecule)
- SHTN1 (shootin 1)
- SCRN1 (secernin 1)
- PDE4DIP (phosphodiesterase 4D interacting protein)
- COPB2 (coat protein complex I subunit beta 2)
- BAHCC1 (BAH domain and coiled-coil containing 1)
- CLPP (caseinolytic mitochondrial matrix peptidase proteolytic subunit)
- EPRS1 (glutamyl-prolyl-tRNA synthetase 1)
- ALDH7A1 (aldehyde dehydrogenase 7 family member A1)
- HAUS7 (HAUS augmin like complex subunit 7)
- AOAH (acyloxyacyl hydrolase)
- ALDH1A2 (aldehyde dehydrogenase 1 family member A2)
- ID4 (inhibitor of DNA binding 4)
- ASB1 (ankyrin repeat and SOCS box containing 1)
- HCN2 (hyperpolarization activated cyclic nucleotide gated potassium and sodium channel 2)
- BTN3A1 (butyrophilin subfamily 3 member A1)
- ERG (ETS transcription factor ERG)
